Gene set: CPC006 HEPG2 6H-temsirolimus [ci779]-10.0
Species: Homo sapiens
Database: Enrichr library LINCS L1000 Chem Pert
Set type: genes differentially expressed after treatment with a drug or compound
Resource: https://clue.io/

Up-regulated or higher (83):
- ABCA5 (ATP binding cassette subfamily A member 5)
- ABCA6 (ATP binding cassette subfamily A member 6)
- ABI2 (abl interactor 2)
- ADGRE5 (adhesion G protein-coupled receptor E5)
- ADH5 (alcohol dehydrogenase 5 (class III), chi polypeptide)
- AKAP13 (A-kinase anchoring protein 13)
- ALOX5AP (arachidonate 5-lipoxygenase activating protein)
- ANGPT2 (angiopoietin 2)
- ANKRD12 (ankyrin repeat domain 12)
- AP3D1 (adaptor related protein complex 3 subunit delta 1)
- AP3S2 (adaptor related protein complex 3 subunit sigma 2)
- APOOL (apolipoprotein O like)
- ARFGEF1 (ARF guanine nucleotide exchange factor 1)
- ARL4C (ARF like GTPase 4C)
- ASPN (asporin)
- ASRGL1 (asparaginase and isoaspartyl peptidase 1)
- BCR (BCR activator of RhoGEF and GTPase)
- C1orf56 (chromosome 1 open reading frame 56)
- C5 (complement C5)
- CACNB1 (calcium voltage-gated channel auxiliary subunit beta 1)
- CASKIN2 (CASK interacting protein 2)
- CCDC144A (coiled-coil domain containing 144A)
- CCL25 (C-C motif chemokine ligand 25)
- CCL5 (C-C motif chemokine ligand 5)
- CD209 (CD209 molecule)
- CD81 (CD81 molecule)
- CDH3 (cadherin 3)
- CDHR1 (cadherin related family member 1)
- CELF2 (CUGBP Elav-like family member 2)
- CENPN (centromere protein N)
- CEP76 (centrosomal protein 76)
- CEP97 (centrosomal protein 97)
- CLN3 (CLN3 lysosomal/endosomal transmembrane protein, battenin)
- CNOT6 (CCR4-NOT transcription complex subunit 6)
- COMMD4 (COMM domain containing 4)
- CPD (carboxypeptidase D)
- CREB1 (cAMP responsive element binding protein 1)
- CRIPT (CXXC repeat containing interactor of PDZ3 domain)
- DEFB1 (defensin beta 1)
- DHX9 (DExH-box helicase 9)
- DIAPH1 (diaphanous related formin 1)
- DYNLT3 (dynein light chain Tctex-type 3)
- EAF2 (ELL associated factor 2)
- ECPAS (Ecm29 proteasome adaptor and scaffold)
- EIF3M (eukaryotic translation initiation factor 3 subunit M)
- ELK4 (ETS transcription factor ELK4)
- EPN2 (epsin 2)
- EPS8 (EGFR pathway substrate 8, signaling adaptor)
- ERLIN1 (ER lipid raft associated 1)
- FFAR2 (free fatty acid receptor 2)
- HOXB8 (homeobox B8)
- ITGB3 (integrin subunit beta 3)
- JUN (Jun proto-oncogene, AP-1 transcription factor subunit)
- KIAA0319L (KIAA0319 like)
- KIF15 (kinesin family member 15)
- LOXL3 (lysyl oxidase like 3)
- MAPKBP1 (mitogen-activated protein kinase binding protein 1)
- MISP (mitotic spindle positioning)
- MLN (motilin)
- MVB12B (multivesicular body subunit 12B)
- NPBWR2 (neuropeptides B and W receptor 2)
- NPHP4 (nephrocystin 4)
- NPRL3 (NPR3 like, GATOR1 complex subunit)
- NR2F6 (nuclear receptor subfamily 2 group F member 6)
- NRG1 (neuregulin 1)
- PAX4 (paired box 4)
- PGGHG (protein-glucosylgalactosylhydroxylysine glucosidase)
- PMP22 (peripheral myelin protein 22)
- PMPCA (peptidase, mitochondrial processing subunit alpha)
- PNLIPRP2 (pancreatic lipase related protein 2 (gene/pseudogene))
- PRKAG2 (protein kinase AMP-activated non-catalytic subunit gamma 2)
- PTK2B (protein tyrosine kinase 2 beta)
- PWP1 (PWP1 homolog, endonuclein)
- RARB (retinoic acid receptor beta)
- RBM15B (RNA binding motif protein 15B)
- RPA2 (replication protein A2)
- SLC25A13 (solute carrier family 25 member 13)
- SLC5A6 (solute carrier family 5 member 6)
- ST3GAL6 (ST3 beta-galactoside alpha-2,3-sialyltransferase 6)
- SYNGR3 (synaptogyrin 3)
- TCTN3 (tectonic family member 3)
- TDRD3 (tudor domain containing 3)
- XK (X-linked Kx blood group antigen, Kell and VPS13A binding protein)

Down-regulated or lower (33):
- ACAA2 (acetyl-CoA acyltransferase 2)
- ALDH6A1 (aldehyde dehydrogenase 6 family member A1)
- ANAPC5 (anaphase promoting complex subunit 5)
- ARHGAP15 (Rho GTPase activating protein 15)
- ARHGDIA (Rho GDP dissociation inhibitor alpha)
- ATF7IP (activating transcription factor 7 interacting protein)
- ATP9A (ATPase phospholipid transporting 9A)
- ATRX (ATRX chromatin remodeler)
- AVEN (apoptosis and caspase activation inhibitor)
- BATF (basic leucine zipper ATF-like transcription factor)
- BAZ2A (bromodomain adjacent to zinc finger domain 2A)
- BZW1 (basic leucine zipper and W2 domains 1)
- CD164 (CD164 molecule)
- CNOT4 (CCR4-NOT transcription complex subunit 4)
- CORO1A (coronin 1A)
- CYP39A1 (cytochrome P450 family 39 subfamily A member 1)
- DDB2 (damage specific DNA binding protein 2)
- DNAJC1 (DnaJ heat shock protein family (Hsp40) member C1)
- GP2 (glycoprotein 2)
- HADHA (hydroxyacyl-CoA dehydrogenase trifunctional multienzyme complex subunit alpha)
- HUS1 (HUS1 checkpoint clamp component)
- LDAH (lipid droplet associated hydrolase)
- LMX1B (LIM homeobox transcription factor 1 beta)
- MARF1 (meiosis regulator and mRNA stability factor 1)
- NR4A3 (nuclear receptor subfamily 4 group A member 3)
- NRG1 (neuregulin 1)
- NXT1 (nuclear transport factor 2 like export factor 1)
- OR2W1 (olfactory receptor family 2 subfamily W member 1)
- PLEKHH3 (pleckstrin homology, MyTH4 and FERM domain containing H3)
- PPP2R3C (protein phosphatase 2 regulatory subunit B''gamma)
- RAB11FIP2 (RAB11 family interacting protein 2)
- TCP10L3 (t-complex 10 like 3 (pseudogene))
- TMEM267 (transmembrane protein 267)
